FTI-276
Homo sapiens, Enrichr library LINCS L1000 Chem Pert Consensus Sigs

Set type: genes differentially expressed after treatment with a drug or compound
Resource: https://maayanlab.cloud/sigcom-lincs/#/Download

Up-regulated or higher (247):
ELP5 KIF20A FGF13 FBXL5 MAGEA12 HOXC6 RAI2 EIF1AX RPP38 NMU ERGIC2 HOXB7 PRKCA GNPTAB UNG EXO1 ABHD10 RFC3 MSMB PPP2R3C RNF139 LAMB1 FRZB CDC25A WSB2
MNDA POLE2 CEBPZ HELLS RACGAP1 COL10A1 SMC1A CENPF LMNB1 SMAD1 ESR1 DLGAP5 KPNB1 RAD54B EPHA3 SPAG4 UBE2N LTF TMPO VRK1 KLK3 MCMBP LAMA4 ODC1 SRSF3
MBNL1 PLEKHA1 CCNE2 IL13RA2 DBF4 CCNB2 ITGAE KCNK3 GYG1 CBX3 THUMPD1 CAND1 GINS2 EMX2 SLC7A7 PDSS1 GRWD1 NT5DC2 PRKD3 TBC1D9 PNO1 GTPBP8 CCNC ATAD2 LEF1
CXCL10 GTSE1 RBM38 FBXO21 REEP1 TUBB6 ELOVL6 SLC25A46 TUBGCP3 TUBD1 SCML1 KLK2 OIP5 CC2D2B CUX1 ZFPM2 PTGER3 NUDT4 PSMD6 LGALS2 LSM6 GINS1 KCTD12 PLCB1 CEP55
POP5 DLD GEMIN6 ABCC5 EGF NEK2 ZBED8 MGP DMXL2 FYB1 PCP4 TRMT5 SHQ1 CDC20 MEIS2 TNFSF10 NKX3-1 PBK IGFBP5 MCM10 DSCC1 VANGL1 MAGEA3 ALDH1A2 LDLRAD4
TRIM14 TMX1 SNX10 LCMT2 DEGS1 MID1 CADM1 TOP2A HOXA10 TIPIN G3BP2 CDCA4 NME4 MAD2L1 CCNA2 ITGA8 FAM111A NUAK1 MGAT2 SPOCK1 NR2F2 KIF18B EXOSC4 SOBP GREM1
ZWINT PRPF4 TMSB15A TFRC AGL POP1 MSH6 CIAPIN1 CENPE CSE1L EDRF1 NOC3L C7 SFRP1 TMX4 KMO NCALD QPCT FEN1 ASRGL1 CENPU ORC5 BICC1 AP5M1 FHIT
PDLIM3 SERINC5 PLN TIMM9 MAPKAPK3 SELENOT ISL1 BIRC5 ARHGEF3 RTN1 MTF2 HMGN3 OSBPL8 SNRPE AKAP12 LPAR6 NOX4 SMC2 OLFM4 CCNF ERVMER34-1 GALNT6 SNRPF RRM2 TM9SF3
GUCY1A1 NPTX2 TSPYL5 FABP6 NUSAP1 AGPAT5 MAGEA6 CCN3 CD200 MAGEB2 ASPM HSPA8 PLXNC1 PEG10 NCAM1 SMURF2 ARPP19 SYT1 SFPQ CTPS1 MCM6 MKI67 HMMR PDGFC FZD6
INPP5A SPDL1 DTL CA2 FGL2 LYZ CSRP2 MRPS35 BAD GCH1 BAZ1A PDE10A SLC3A1 MYH10 CDKN3 GIMAP6 SKP2 PLCL1 CTSH SRSF7 AMD1 POP4

Down-regulated or lower (241):
ABHD4, ACAA2, ACKR1, AGTR1, AHCYL1, AHCYL2, AKR1B10, AKR1C1, AKR1C2, AKR1C3, ALDH3B1, AREG, ARHGEF12, ARHGEF2, ASNS, ATF3, ATF4, BAALC, BCL3, BHLHE40, BNIP3L, BTG1, C2, CA12, CALML3,
CBLB, CBS, CCN2, CCNG2, CD163, CD248, CD36, CD59, CDK5RAP3, CDKN1A, CEACAM6, CFDP1, CHAC1, CHI3L1, CLCA4, CLTB, CLU, COL5A3, CPA3, CPNE1, CRABP1, CRABP2, CRCT1, CREB3L2, CST7,
CTH, CTSA, CTSL, CXCL13, CXCL8, CYB5A, DDAH1, DDIT3, DDIT4, DDX3Y, DEPP1, DSG3, DSP, DUSP1, ECM1, EDEM1, EIF1, EIF1AY, ELL2, EMP1, ENPP1, EPS8L2, F3, FBLN2, FBN2,
FBXO11, FCGBP, FEZ2, FGFR3, FKBP11, FLOT1, FOSL2, FOXO4, GAA, GAB2, GADD45A, GAS6, GJA1, GLA, GLUL, GOLPH3L, GPX1, GRB10, GRN, GUCA2A, HAS1, HERPUD1, HK2, HLA-DQA1, HMOX1,
HOPX, HSPA6, IER5, IFITM1, IGFBP4, IL1B, INHBB, INHBE, IRF6, KDM3A, KDM5D, KDSR, KLF4, KLF9, KRT14, KRT15, KRT16, KRT17, KRT20, KRT23, KRT5, KRT6B, LIF, LPL, LYVE1,
MAFF, MAP1LC3B, MAP3K8, MAP7, MAST4, MBOAT7, MCOLN1, MGLL, MMP10, MS4A12, MT1E, MT1G, MT1H, MT1HL1, MT1M, MT1X, MTHFD2, MUC2, MXI1, NFATC3, NFIL3, NNMT, NOP53, NPC1, NPIPA1,
NUPR1, OLFML2A, OPN3, OXA1L, PCK2, PDE4DIP, PDGFD, PER1, PGGHG, PHGDH, PIM1, PKP1, PLCD1, PLPP3, PLS3, PLVAP, PMAIP1, PPBP, PRDX6, PTN, PTP4A1, PTX3, RABAC1, RCAN1, RGL2,
RHBDF2, RNASE1, RND3, S100A14, S100A2, S100A7, S100A9, S100P, SCAND1, SCD, SCPEP1, SEC14L2, SEL1L3, SELENBP1, SELENOP, SEMA3B, SERPINB1, SERPINB2, SERPINB3, SERPINB4, SERPINE1, SERPING1, SFN, SIK1, SLC39A14,
SLC3A2, SLC75A1, SLC7A1, SMOX, SPAG9, SPATS2L, SPINK1, SQSTM1, SRPX, STC2, STOM, SWAP70, TBX3, TENT5A, TFF3, TGFB3, TGIF1, THBD, TICAM1, TM4SF1, TMEM176A, TMEM59, TMT1A, TNFAIP6, TNFRSF10B,
TNFRSF12A, TNFRSF1A, TPP1, TRIP6, TSC22D3, TSPAN3, TSPAN4, TTC39A, UGDH, UPP1, VEGFA, VSIG4, WIPI1, XBP1, XYLT1, ZFP36
